Organism: Homo sapiens
Source: Harmonizome dataset LINCS L1000 CMAP Chemical Perturbation Consensus Signatures
Set type: small molecule perturbation
Association: gene-small molecule associations by differential expression of gene following small molecule perturbation
Measurement: gene expression by L1000 assay

Increased expression (5):
CASP10 DYNC1I1 SNCAIP IPO13 NUAK1

Decreased expression (6):
KRTAP1-3 HSPA8 ABCC5 CYCS SLC25A5 RRP8

Gene list: michler's-ketone
